GSE228106 3 V 2 PACLITAXEL HUMAN
Homo sapiens, Enrichr library RummaGEO DrugPerturbations 2025

Study: GSE228106
Set type: genes differentially expressed after treatment with a drug or compound
Resource: https://rummageo.com/

Up-regulated or higher (938):
AANAT, ABCB1, ABCB11, ABCC1, ABI3BP, ABL2, ABLIM3, ABTB2, ABTB3, ACE2, ACKR2, ACMSD, ACSBG2, ACSM5, ACTN1, ACTN4, ACVR2B, ADAMTS12, ADAMTS17, ADD2, ADGRG1, ADGRG6, ADM, ADORA1, ADPRHL1,
ADRA1B, ADRA2C, ADRB2, ADTRP, AFAP1, AFF2, AHI1, AJUBA, AK4, AKAP13, AKAP5, AKR1C1, AKR1C2, AKR1C3, ALAS2, ALDH8A1, ALPK2, ALPK3, AMOT, AMOTL2, ANGPTL4, ANGPTL5, ANK3, ANKRD1, ANKRD2,
ANKRD33B, ANKRD36, ANKRD52, ANKS1B, ANKUB1, ANPEP, ANXA8L1, AP2A1, APCS, AQP4, ARHGAP23, ARHGEF28, ARHGEF38, ARID1A, ARID3A, ARID3B, ARSF, ARSI, ASAP1, ASB2, ASB4, ASXL1, ATIC, ATP1A4, ATP1B4,
ATP6V0A4, ATXN2, AVPI1, AXL, B4GALT5, BAMBI, BASP1, BAZ2A, BCAR3, BCOR, BDNF, BEND4, BHLHE41, BICC1, BIRC3, BLNK, BOLL, BRD3, BRME1, BSN, C11orf58, C11orf86, C1orf226, C20orf173, C2CD3,
C3, C9orf50, CA2, CABP1, CACNA1D, CACNA1E, CACNA2D1, CACNA2D3, CALB1, CALHM3, CAMK1G, CASS4, CASZ1, CCDC14, CCDC180, CCDC80, CCL3L1, CCM2L, CCN2, CCN5, CD101, CD109, CD160, CD163, CD177,
CD36, CDH24, CDK14, CDK6, CELSR1, CEP126, CEP295NL, CFAP299, CFAP57, CFAP77, CFLAR, CFTR, CHERP, CHID1, CHL1, CHRFAM7A, CHST4, CHST9, CIDEC, CIZ1, CKLF, CLDN1, CLMN, CLTRN, CMIP,
CMKLR1, CNGB1, CNKSR3, CNOT3, COBL, COL13A1, COL1A2, COL4A1, COL4A2, COL7A1, COLQ, CPNE2, CRCT1, CREBBP, CREG2, CRIM1, CRLF2, CRMP1, CRX, CRYAB, CRYBG2, CSTB, CTNNAL1, CTNND1, CTSC,
CTSD, CTSH, CXADR, CXCR4, CYP24A1, CYP26B1, CYP27B1, CYP2B6, CYP2D7, CYP2S1, CYP4X1, CYP4Z1, DAPK1, DCLK1, DENND2A, DHH, DIO3, DLC1, DLEC1, DLK2, DMD, DNAAF1, DNAH11, DNAH12, DNAH5,
DNAH6, DNAJB13, DNAJC6, DNHD1, DOCK2, DOCK3, DOCK8, DPF3, DSPP, DST, DTX2, DUOX2, DYNC1H1, EDA, EDC3, EFCAB12, EFHB, EGFR, EGLN3, EHMT1, EID3, ELFN2, ELOVL3, ELOVL7, EMILIN3,
EML5, EMP1, EMX1, EP300, EP400, EPAS1, EPB41L1, EPHB4, ERCC2, ESAM, ESR2, EVA1A, EVC, F2RL3, FAM167A, FAM174B, FAM194C, FAM240B, FAM9B, FANCC, FBXO15, FBXO32, FCRL5, FCRL6, FGF14,
FGFR1, FGFR2, FNDC3B, FOSL2, FOXA1, FOXI1, FOXJ1, FOXN3, FOXN4, FOXQ1, FOXRED2, FPR3, FREM2, FRMD5, FSIP2, FUS, FZD1, FZD2, FZR1, G0S2, GABRA1, GABRR2, GAL3ST1, GALNT10, GALNT2,
GAREM1, GARIN1B, GAS1, GASK1A, GBA1, GCM1, GCNT1, GCNT3, GCNT4, GFI1, GIGYF1, GJB1, GJB3, GJB4, GJB5, GLP2R, GNAL, GNB2, GNG11, GNGT1, GOLGA7B, GPA33, GPATCH2L, GPC3, GPC4,
GPR141, GPR174, GPR37, GPRC5A, GPRC5B, GRIA3, GRIK4, GRIN2C, GRIN3A, GSG1, GSTT1, GTF2H1, GUCA1C, GYPE, HABP4, HAS2, HAVCR1, HBA1, HBD, HBE1, HBEGF, HBG1, HBG2, HCFC1, HCN2,
HDAC9, HECTD4, HHLA1, HIVEP1, HLA-DOA, HLA-DQB2, HLA-DRB4, HLF, HMGCS2, HMOX1, HOMER2, HPSE, HSD11B1, HSD17B2, HSP90AA1, HSPB8, HYAL3, HYCC2, HYI, IFFO2, IGDCC4, IGF1R, IGFL4, IGSF9, IGSF9B,
IL12RB2, IL1A, IL1B, IL1RN, IL36B, IL36G, IL6R, IL7R, INF2, INPP5E, INSC, INSRR, INSYN2B, IRAG2, ISL1, ITGA1, ITGB6, ITGBL1, ITPR3, JAKMIP1, JPH2, KALRN, KAZN, KCNC1, KCND2,
KCNJ14, KCNJ2, KCNK1, KCNK3, KCTD4, KHDRBS2, KIAA0930, KIF26B, KIRREL1, KISS1, KLHDC7A, KLK14, KLRB1, KMT2A, KMT2B, KMT2D, KRT23, KRT34, KRT39, KRT7, KRT80, KRT81, KRT83, KRT86, KRTAP1-1,
KRTAP1-5, KRTAP2-3, KRTAP3-1, KRTAP4-8, KRTAP4-9, KSR2, KYNU, L2HGDH, LAD1, LAMA4, LAMB3, LAMC1, LAMC2, LCN2, LDHA, LETM2, LGALS3, LGALS8, LGR4, LHFPL3, LIFR, LIMCH1, LIPC, LMTK2, LOC100996750,
LOX, LOXL2, LOXL4, LPCAT2, LRATD1, LRCH4, LRIT3, LRRK1, LTB, LTB4R, LTBP3, LYG1, LYPD6, LYST, MAB21L3, MACF1, MAL2, MALT1, MAMLD1, MAN2A2, MAP10, MAP3K14, MAP3K9, MAPRE2, MARCHF4,
MATK, MATN2, MBLAC1, MED15, MGAM2, MGAT5B, MIA, MIDEAS, MINAR1, MITF, MMP19, MMP21, MOK, MORC1, MOXD1, MRAP, MROH7, MRTFA, MT1A, MT2A, MTCL1, MTUS1, MUC20, MUSK, MYCBPAP,
MYD88, MYH1, MYH13, MYH16, MYH2, MYH4, MYH8, MYH9, MYL2, MYLK, MYO5C, MYPN, MYRIP, MYZAP, MZB1, NABP1, NALF1, NAPSA, NAV1, NBEAL2, NBPF10, NBPF14, NBPF19, NBPF20, NCALD,
NCF2, NCKIPSD, NCOA3, NCOA6, NCR3LG1, NEB, NEBL, NEDD4L, NEK6, NEURL1, NFASC, NHSL3, NID1, NLRP10, NMNAT3, NMT2, NNMT, NOS1AP, NOSTRIN, NOTCH1, NOX3, NPBWR1, NPC1, NPIPB12, NPSR1,
NPY4R2, NR1H4, NRP2, NSFL1C, NT5DC3, NTN1, NTN4, NUAK1, NUAK2, NUCB2, NUP214, NUP50, NXNL2, OLFM1, OLFML1, OLFML2A, OLFML2B, OLR1, ONECUT2, OOEP, OPRD1, OR10A6, OR11A1, OR2A7, OR4F17,
OR51B2, OR51B4, OR51B5, OR51E1, OR51I1, OR51I2, OR51M1, OR51Q1, OR52A5, OR52B2, OR52D1, OR52E1, OR52H1, OR52K1, OR52K2, OR56B4, OR6B1, OR6Y1, OR7D2, OTUD7A, OTULINL, OXSR1, P3H2, P4HA3, PADI1,
PADI3, PAQR9, PARD6B, PATE3, PAX8, PBX3, PBX4, PCDHAC2, PCLO, PCNX4, PCSK5, PDE1B, PDE1C, PDE3A, PDE4B, PDE7B, PDGFB, PDK4, PDLIM1, PDZD2, PDZK1, PDZK1IP1, PEAR1, PEG10, PFKFB3,
PGAP2, PGBD5, PHLPP1, PIGG, PIGR, PIK3C2A, PILRB, PINLYP, PIP5K1B, PITPNM2, PKHD1, PLA2G5, PLAC8, PLB1, PLD5, PLEKHA7, PLEKHG3, PLEKHG6, PLG, PLIN2, PLPP3, PLXNA4, PMFBP1, PODNL1, POGLUT2,
PON2, POU2F2, POU5F1, PPIAP40, PPL, PPME1, PPP1R13B, PPP1R13L, PPP2R2B, PPP2R3A, PPP3CA, PPP4R4, PRAMEF9, PRDM9, PREX1, PRIMA1, PRKAG3, PRMT2IP, PROC, PRODH2, PROSER2, PRR16, PRRC2B, PRSS58, PSCA,
PSG11, PSG2, PSG3, PSG4, PSG5, PSG6, PSG7, PSG8, PSG9, PTGER4, PTK2B, PTPN21, PTPN23, PTPRF, QRICH1, RAB3IL1, RALGPS2, RASEF, RASGRF1, RASGRP1, RASGRP4, RASSF10, RAVER1, RBM15, RBM24,
RBP4, RBPMS, RELN, RFLNB, RFPL4AL1, RFTN2, RGSL1, RHEBL1, RHOF, RHOG, RIN3, RNASE7, RNF175, RNF182, ROPN1L, RORA, RPE65, RPS6KA5, RRAS2, RRM1, RTL1, RUNDC3B, RUNX1, RUSC2, RYR2,
RYR3, SAA2, SACK1B, SAMD4A, SAV1, SBSN, SCAF4, SCAP, SCIMP, SCN5A, SCN8A, SCUBE3, SDR16C5, SEC14L1, SEC14L5, SEC16A, SEMA3C, SEMA3F, SEMA4D, SEMA6A, SEMA7A, SERINC2, SERPINA2, SERPIND1, SERPINE1,
SERPINF1, SERTAD4, SETBP1, SETD1A, SETD2, SF3A1, SGCE, SGK3, SGSH, SH3TC2, SHANK3, SHTN1, SIPA1L3, SIRPB1, SIRPB2, SIRPD, SIRPG, SIX1, SIX4, SLC12A9, SLC17A1, SLC17A3, SLC18A2, SLC1A3, SLC22A1,
SLC22A2, SLC22A3, SLC26A6, SLC2A2, SLC35F3, SLC35F6, SLC38A6, SLC4A8, SLC6A15, SLC7A14, SLCO1B1, SLFNL1, SMG7, SMIM28, SMIM29, SMURF1, SNCAIP, SNRNP200, SNX8, SORBS1, SOX11, SOX13, SOX6, SP140, SPACA3,
SPACA6, SPATA21, SPDYA, SPHK1, SPINT4, SPMAP1, SPNS1, SPOCD1, SPOCK1, SPON1, SPTLC3, SRCAP, SRGAP1, SRGN, SRPX2, SRRM1, SRRM2, SSU72L4, SSU72L5, SSUH2, ST8SIA6, STAC, STAG3, STIM1, STK33,
STK38, STON2, STX3, STXBP1, STYXL2, SULT1B1, SUSD5, SVEP1, SWAP70, SYNE2, SYNM, SYT14, SZT2, TACSTD2, TAF6, TAL1, TANC2, TAS2R7, TBC1D13, TBC1D2, TBL1X, TBPL2, TBX18, TBX19, TCEAL9,
TCF7, TENM3, TENM4, TENT5A, TET3, TEX13B, TFAP2C, TGFBI, TGM4, TGM5, TGOLN2, THRB, TIAM1, TIMD4, TIMP2, TIMP3, TINAGL1, TLE4, TMCC2, TMEM106A, TMEM139, TMEM40, TMEM45A, TMEM52B, TMEM63A,
TMIGD1, TMPRSS3, TMPRSS4, TNFAIP6, TNFRSF13C, TNFRSF21, TNFSF9, TNNI1, TOX, TPD52L1, TPH2, TRABD2B, TRAK1, TREH, TRIM21, TRIM31, TRIM55, TRIM6-TRIM34, TRIM9, TRIO, TRIP6, TRPC6, TRPC7, TRRAP, TSC22D2,
TSPAN1, TSPAN12, TSPAN4, TTC34, TTC36, TTC7A, TTC9, TTLL10, TTLL6, TTYH1, TUBA4A, TUBA4B, TXNDC16, UACA, UBAP1L, UBASH3B, UBR4, UCP2, UCP3, UGT1A1, UGT1A5, UGT1A6, UGT1A8, UGT1A9, UNC5A,
UPB1, UPK3B, UQCRHL, UTRN, VAV3, VGLL3, VIL1, VIPR1, VWF, VXN, WASF2, WEE1, WFS1, WHAMM, WNK4, WNT10A, WNT2B, WNT7B, WSCD2, XDH, XK, YLPM1, ZBTB7C, ZCWPW1, ZDHHC11B,
ZFHX2, ZFP3, ZFYVE26, ZNF142, ZNF394, ZNF578, ZNF692, ZNF703, ZNF704, ZNF716, ZNF726, ZNF85, ZSCAN25

Down-regulated or lower (591):
TMEM216, SIGLEC15, PSMB4, TMEM258, WDR83OS, NLK, DTX3, ZNF22, SLC45A1, DPYD, FDX1, GATB, WNT5A, PAPPA2, ARX, UNC119, NDUFA13, STC1, ADAP2, UFSP2, UFM1, PCDH20, LRRC17, ZNF624, SPIN3,
CYP2C18, KCTD17, LRRC49, CDK5, TSC22D3, ZNHIT1, CEBPZOS, GLMP, TRIM13, SEC24D, NDUFS4, PPA1, UBE2F, GPALPP1, CFH, NDUFA5, NTS, PYGB, NDUFV1, CLDN23, EPN2, USP6NL, TSPAN8, GASK1B, FASN,
B3GALNT1, SYNPO2, ALKAL1, GCHFR, SLITRK6, SNCB, TSPAN5, STK38L, LIPK, CDK8, ERLEC1, PRMT9, TMEM184C, LARP7, JAM3, KCNT2, MRPL48, FNDC3A, N4BP2, OAZ1, MPZL3, AAAS, ACSL3, ATPAF1, GRID1,
ZNF511, FOCAD, PAM16, ARF5, PTPRN2, MIOS, DTD1, BTC, MMS19, DCBLD1, PAFAH1B1, TMEM168, EXOC6, C3orf80, NAA38, STEAP1, MEF2C, POLR2J, MAP1LC3A, FLNC, CACNA1H, EPHA4, PUS3, MRPL30, NOAZFP,
EFR3A, UBE2G1, ADCY7, PRDM8, PLAT, NDUFB5, THAP6, NTHL1, PLXNC1, CADPS2, DCBLD2, NDUFS1, PDGFC, MRPL57, APOL3, H2AJ, NAB1, TMPRSS15, RB1, SRPK2, SETD7, AGR2, ALDH1L2, TTC39A, MGST2,
NHLRC4, HINT1, RNF6, SPINK5, UQCRC2, NDUFC1, NCOR1, COPZ2, COL9A3, IGF2BP3, LSM8, EBF3, FGF11, FABP6, GTF3A, ZPLD1, RERG, CRACDL, G3BP2, ZSWIM7, PPA2, COX6A1, USP44, KRABD1, DNAJB14,
PPCS, COX18, ING3, LBHD2, SCPEP1, TMEM263, USP22, AP1AR, LRBA, IFRD1, VPS36, DNAJC15, MAGEF1, APBB2, CLIC5, FLT3, GNG12, PKN1, LONRF2, DHX32, GSTP1, ATP11B, SULF2, PRPF38B, KLHL5,
SPIN2B, CPE, PIGY, ALDH3A2, TTC39B, THAP5, CRNKL1, UROD, BSCL2, DRG2, ITPKA, DNAJC24, SKAP1, RAB39B, CALCRL, PIGL, PPP1R2, GPNMB, CLIP4, TLCD1, FAM3C, IFT88, PRXL2B, CXCL11, GDI2,
ZNF800, KCNJ12, RAB6A, UBA6, ZCRB1, NEK7, METAP1, PRKD2, MAGEA4, ICAM2, SUPT20H, C12orf75, ANAPC10, RHOT1, KITLG, ATMIN, CHRNB1, SLC16A9, PLRG1, ENTPD4, MACC1, CEP44, CCNY, DPCD, ATP5F1C,
ADO, OCIAD1, FAM185A, USP38, KLHL7, B9D1, CAPZA2, UBE2D3, FBXW7, KRABD2, SNX7, SAP18, C22orf39, PDLIM3, OXSM, MRPL1, COG5, SLC38A1, LYRM4, GFM2, SNX13, IMPACT, PARM1, AKTIP, UQCR11,
FAM110A, ARFIP1, UBB, ZNF286A, LGALS1, AP1S1, SMARCA5, CST1, ADAMTS6, MFN1, VPS35L, DCUN1D4, PALS2, TMSB10, INHBB, RAB23, IFT22, SND1, STAMBP, TMSB4X, TESC, ZNF32, PRPSAP2, USO1, GPR160,
ZNF18, FXR2, CFAP97, BMPR1B, KCNF1, EHF, ARMCX1, TTC39C, NIBAN1, DUS4L-BCAP29, NAV3, MRPS31, INPP5A, FAR2, LDHB, MTX2, BCHE, GRPR, SEMA3E, FAT3, INPP5F, RAB34, MNS1, CYP27A1, LMBR1,
DYNLT3, THNSL2, FKBP11, ASNS, MAGEA3, PAPSS1, RFFL, COX5B, ETFDH, ADH5, CPXCR1, RASSF4, PDHB, ELMOD2, FZD8, GPD2, CADM1, RAD51AP2, SLC10A7, EIF4EBP1, HOXA6, ULK2, WBP4, RCHY1, PTPN13,
POLR2G, STARD4, TIGD4, DAPL1, PANX1, BCAP29, MAP2K6, AADAC, SIL1, KIF21B, SMARCE1, TMA16, TUBA8, KIF2A, HMGN4, BBS7, RAPGEF2, THEM4, ANKRD22, PDCD10, YME1L1, DNAJC5B, PRDM5, PPM1F, SPOP,
CERKL, TTC19, MORC4, SGPL1, CSTA, KRT19, CBR4, PRTFDC1, HIKESHI, FASTK, RAB18, CDC40, CCZ1B, ATG5, NUP54, HNRNPF, RPAIN, MMP1, ALKBH4, HOXB8, CLIC4, ETV7, TIMMDC1, ITGB1, CRABP2,
TCEAL1, ESD, HENMT1, RANGRF, WARS1, ARL6, SLFN13, C17orf75, GIMAP2, TCF7L2, NDUFA7, SPART, PAFAH1B2, PPID, NEXN, ABRACL, NUFIP1, PCDH9, ZRANB3, MRPL40, KIAA0040, BNIP3, HINT2, OSTC, CDC42EP3,
HOXB7, FAM114A2, SOX2, PPM1E, TES, SEC24B, CXXC4, HOXB9, GAPDH, ODAD2, PHB2, GSTO1, EPRS1, RCBTB1, WDFY1, PRKAR2B, ARHGAP21, COPS7A, UNC5B, LGALS9, MALSU1, TNFRSF11A, GALNT5, SPAG7, ARMC10,
RASSF9, P4HA1, C4orf33, PDZD11, PCDHGA5, MRPS35, MRAP2, MFSD8, PHF11, DNAJC19, MAP2K4, SACS, GLOD4, ASAH2, TREX1, STAMBPL1, TM9SF2, FIS1, SMYD2, ALDH1A1, GHITM, NPM3, XPOT, CYB5D2, GTF2H3,
STK31, SOCS4, SLC18B1, MRPS33, TMEM237, IDH1, TIFA, HSD17B4, CRK, HLTF, C1orf216, PYCARD, SMUG1, MTPN, MAP4K5, POLR2H, MKX, TNFRSF14, DYNLT2B, FBH1, COG6, GLRB, AKAP11, ATP5F1A, SSR4,
RANBP6, PKP1, CYB5D1, NARS2, ALG5, FYN, GYG2, EEF1AKMT1, USP46, H2BC4, NRG3, PYCR1, AS3MT, RABEP1, PTPN20, CENPC, KCNIP2, ZNF585B, MRPS18A, MYNN, BCAT1, SCN9A, ASAH2B, MIB1, AASS,
SH2B3, VLDLR, MAP9, GTF3C3, CST3, EYA4, CAMK4, EPHA7, PPP1R12A, PLEKHA8, KBTBD6, MUS81, DNAJC10, SLFN11, BDH1, METTL22, FAM162A, MICU2, PMS2, SLC6A9, QNG1, EIF4A1, CLCN3, RNF144B, SYTL2,
SNX25, PAQR3, COX6C, P2RX5, PDCD2, FBXL3, SMARCAD1, PRDX5, ALDH2, PSPH, TPK1, AKAP10, GPBP1L1, PEBP1, GRSF1, NDUFS8, FYRD1, PDE11A, SKIC3, PKIA, NUDT6, SCO1, IL17D, FIBP, SF3B6,
CYREN, MINDY4, IL1RAPL1, NME2, SARS1, PSIP1, TCEA1, LPIN1, DCUN1D1, FCRLB, PCDHGB6, FERMT1, JTB, P2RY1, DENND2D, ADD3, MIPEP, EEIG2, FLYWCH2, SMAGP, MEST, TBL1XR1, TUBE1, PYURF, USP40,
ATG4C, KRT15, TAX1BP1, CAVIN3, HADHB, EID1, PRKCI, HDAC1, FRG1, SERPINI1, SCOC, OAT, ETV5, NAP1L5, LARP1B, LIN28B
